Cell-essential genes in RMG-I
Homo sapiens, BioGRID ORCS

Genes with a Scaled Bayesian Factor (BF) greater than 0 were identified as fitness genes (hits) for this cell line in this CRISPR screen. The modified BAGEL analysis computed gene-level BFs by the sgRNAs by averaging them instead of summing them. A 5% FDR threshold was used.

Cells: RMG-I (Ovary Adenocarcinoma Cell Line)
Setup: Timecourse, 14 Days
Phenotype: cell proliferation
Library: Human CRISPR Library v.1.1 (CRISPRn, knockout, Cas9)
Format: Pool, negative selection
Genes scored: 17995
Analysis: BAGEL
Hit criterion: Score.1 (Bayes Factor) > 0.0
Study: Behan FM (2019), PMID 30971826

Hits (1509):
RPL17, RPL15, RPL13, RINT1, RGPD6, RBX1, RBM39, RAN, PUF60, PSMD3, PSMD12, PSMD11, PSMC2, PSMB3, PSMA6, PRPF8, PRPF38A, PRELID1, PPIL2, POLR2K, POLR2C, POLR2B, POLR2A, POLD1, POLA2,
PLK1, PLGLB2, PHF5A, PHB2, PHB1, OGT, NPIPA5, NOP58, SNU13, MFAP1, MCM7, MAD2L1, LUC7L3, LSM7, LSM5, LSM2, LRR1, LCE1E, KIN, KIF11, ISY1-RAB43, ISY1, IGBP1, HNRNPK, HMGCS1,
H2BC15, H2BC7, HINFP, GPKOW, FBXO5, FAU, FAM86B1, EIF4A3, EIF1AX, EFTUD2, ECD, DTL, DHDDS, DDX56, CWC22, COPG1, COPB2, COPB1, CDK9, CDC7, CDC5L, CDC27, CDC20, CARS1, BRD2,
BNIP1, BIRC5, BCL2L2-PABPN1, AURKB, ATP6V1A, ATP6V0D1, ATP6V0C, ATP2A2, ATL2, ACTR2, YRDC, YPEL5, YKT6, XAB2, WDR33, VMP1, USP39, UBTF, UBL5, UBA52, TSG101, TOP2A, TICRR, THOC2, TAF1,
SYVN1, SUPT6H, SUPT5H, SUPT16H, STX18, SRSF3, SRP54, SPC24, SNRPG, SNRPF, SNRPE, SNRPD3, SNRPD1, SNRPA1, SMU1, PRELID3B, SEM1, SF3B5, SF3B3, SF3B2, SF3B6, SF3A3, SF1, SEC61A1, SCFD1,
SARS1, RRM1, RPS8, RPS7, RPS4X, RPS3, RPS29, RPS28, RPS23, RPS20, RPS19, RPS15A, RPS14, RPS12, RPS11, RPL8, RPL7, RPL6, RPL5, RPL37A, RPL36, RPL34, RPL32, RPL31, RPL30,
RPL3, RPL27A, RPL26, RPL24, RPL23, RPL21, RPL19, RPL18A, NUP155, EEF2, ANAPC10, COPS2, SMG6, RPS21, RPA3, PHAX, CDC16, RBMX, SIN3A, PAFAH1B1, CHEK1, ALDOA, GINS1, INTS11, EIF2B5,
SMC4, RRN3, CKAP5, SPOUT1, AQR, NEDD8, TAF6, RUVBL2, GTF2E2, CDK1, MAGOH, CRKL, SNW1, CSE1L, NPLOC4, CENPE, EIF2B2, ELOB, NOL8, RBBP8, VPS28, CCT6A, TOP3A, PSMB4, POLR2G,
CTDP1, PAM16, SRSF2, POLR2F, MED11, TSR2, MAK16, NSL1, RPL10A, CNOT3, PSMA3, PSMA2, POLR2E, GTF2B, SRSF7, EIF3B, GRB2, PRPF19, SACM1L, SNRNP70, SFPQ, NSF, CCT3, PRPF31, UPF1,
TTC1, ESPL1, PABPN1, POLR3B, XPR1, USP7, U2AF2, PSMB2, ELL, COPS6, ALYREF, EIF4E, RPLP1, ACTL6A, PSMA1, NAA15, PSMB5, PCNA, CDT1, DMAP1, CPSF4, PPP1R15B, RAC1, CDC45, HEATR1,
RPS15, WDR43, BRD4, CDC23, SKP1, TCP1, RPS5, NEDD1, RBBP6, SEH1L, PPP1R10, CTCF, SRRT, EIF3F, COPZ1, KAT8, PRPF4, MEPCE, CCNA2, IK, ZNHIT2, TPX2, CFL1, IPO11, NUP93,
RPL35, RRM2, EIF4G1, SF3B4, PSMD2, MAT2A, KIF23, COPS5, RPSA, DDX21, GSPT1, ARIH1, DHX8, VCP, CRNKL1, MCM3AP, CHMP6, NCBP2, HMGCR, SNAPC4, SLU7, MED4, RBM14, PSMC3, EGFR,
BUD31, RBM17, EIF3G, WDR75, DDB1, GTPBP4, ERH, DDX47, ARCN1, NAA38, MED17, NBAS, HCFC1, AAMP, PSMD6, SMG1, SAP30BP, RPA1, ABCE1, NUTF2, RPA2, PSMC1, LSM3, MDN1, SPC25,
PSMA5, AFG3L2, TFIP11, ATP6V1B2, CLP1, CENPK, DUT, MED6, TOP1, UFD1, POLR1F, RPL7A, SRSF1, TOPBP1, HTATSF1, RPL23A, GNL2, DBR1, CDC123, RAD21, ISCU, LARS1, NPAT, NUP205, SPDL1,
NIP7, BRF2, CAPZB, CEP192, EIF2B4, ATP6AP1, CENPC, CNOT1, EIF3CL, MED26, DYNC1I2, PPAN, NOP56, MCM2, METTL16, SNAPC3, RHEB, RSL1D1, CPSF3, POLR3A, RPS18, PDPK1, LSM4, NIFK, MED31,
NKAP, CDC73, INTS12, PRIM1, AKIRIN2, SEC61G, NUS1, POLR2H, ZBTB11, RPL11, PSMC6, PSMB7, INTS8, TONSL, PSMA7, SMG5, PIK3C3, HAUS7, EIF3A, CENPM, PCBP1, SART3, NSA2, UTP15, TNPO3,
HAUS6, TXNL4A, SRP68, ANAPC4, SDE2, COPE, SRPRA, CSTF3, INCENP, NARS1, POLD3, TUT1, EIF3I, H2AC14, FAM50A, RPL12, MCRS1, POLR3F, CCNK, TARS1, ANAPC2, VIRMA, MED14, RBM25, EFR3A,
MED30, PSMB1, CHMP2A, RPL28, U2SURP, ANKLE2, XRCC6, KANSL2, MED28, BUD23, ZWINT, KNL1, SRP19, DARS1, USPL1, COPA, DHX16, PSMD14, SYF2, KIDINS220, RPL14, POLD2, ATP6V1E1, PSMD1, RNF113A,
INTS6, SNRPD2, RPL27, ATP6AP2, ZNF830, UROD, SF3A2, SF3A1, RUVBL1, RPS9, RPL18, RBM22, NUDT21, NAPA, ATP6V0B, CHERP, ATP6V1G1, POLE, PMF1, NCBP1, TRAPPC8, CDK4, NUP133, QARS1, PRAMEF6,
PLK4, IARS1, NUP160, CSNK1A1, DDX18, KIF4A, DDX41, SRCAP, UBAP1, BRIX1, PDCD7, POLR2L, USP17L5, BCL2L1, PNN, USP37, DHX15, TAF12, DHX37, MTBP, PMF1-BGLAP, GABPA, CENPW, HAUS1, SNRNP200,
RPS16, CLSPN, MED21, MYC, SSU72, YARS1, CCT8, H2AC16, WDR26, MED22, SCD, INTS7, KRTAP9-4, EIF3D, NUCLEOLIN, TSR1, INO80, POLR2D, U2AF1, GBF1, BHLHE40, RPL13A, RIC1, PRPF38B, BUD13,
TUBGCP3, PSMD7, CIAO3, POLE2, FECH, RPL4, SSRP1, RPS13, PSMB6, ATP6V1D, IMP3, PSMD13, NAT10, H2BC9, HGS, H2BC4, FAM32A, BTAF1, KIF18A, DNAJC17, SBDS, SMG7, WDR12, NOPCHAP1, CDC42,
COPS8, RPAP1, DSN1, MCM6, TAF10, MIX23, RPS24, SEC63, CIAPIN1, LAS1L, TAF7, DDX10, RANGAP1, ZNHIT1, DTYMK, SUGP1, TERF1, PGAM4, RPL35A, WDR70, ELAC2, PNPT1, DAD1, GABPB1, NAPG,
UBE2I, ATP6V1H, DHX36, ELOC, TRIAP1, ARID2, WDR1, USP8, VARS1, MED27, SMC1A, INTS9, RPF1, DNM1L, ING3, H2BC3, MTREX, UPF2, VDAC1, CDK2, KARS1, INTS1, GRPEL1, CENPN, RPLP0,
PAX8, ANAPC1, TAF2, CDK7, NELFA, NUF2, PPP1CB, SUPV3L1, KANSL3, CCDC86, CACTIN, YJU2, BCAS2, WDR3, WTAP, TUBGCP4, INTS4, PCF11, ATP6V1C1, SAP130, NPM1, TRIM49D1, EIF5B, RPS27A, WBP11,
MASTL, PSMA4, PRCC, GAK, SDAD1, CHAF1A, GPS1, PIK3R4, NRF1, RICTOR, NUDC, PLRG1, NRDE2, NRBP1, MED7, ALG1L1P, SBNO1, TIMM23, EXOSC9, GARS1, EIF1, CDK11A, TTF1, XPO1, NCAPG,
UBA1, SASS6, NVL, PPIE, YY1, ANAPC5, GNL3, FIP1L1, HNRNPC, SAP18, ZBTB35, VPS4B, MMS22L, CHAF1B, LTO1, AHCTF1, NOL11, UBE2G2, RPS6, RPS2, TRRAP, ABCF1, DNTTIP2, EXOSC3, EIF2S1,
TUBA1C, HAUS3, ARF4, RPL7L1, MCM4, ZNF335, DR1, GTF2A1, NUP85, SYS1, ZNF407, TUBGCP2, NFS1, NUP214, MCM10, RIOK2, TUBG1, SMC2, PRP4K, EIF3C, SYMPK, RACK1, FARSA, BANF1, LTV1,
MZT1, RPF2, EFL1, INTS10, ATP5MF, SNAPC1, SEC16A, UBE2J1, RCL1, TMA7, ICE1, RAMAC, XRN2, RMP64, SEL1L, NDC80, TPR, RAD51, YTHDC1, 729574, BUB1B, ORC6, BMS1, PPP1R12A, RPLP2,
NMD3, SUMO2, SINHCAF, PRC1, TIMM13, CDC40, LCE1A, WDR82, ARMC7, POLR2I, RRS1, CPSF6, PES1, CLNS1A, NACA, GNL3L, ATP6V1F, TBC1D3F, ATP5MG, DDX54, NUP98, DYNC1H1, RNPS1, CCNH, POLA1,
TTK, MRGBP, RAB18, TUBGCP5, SKA1, THOC5, RBM8A, H2AC15, RRP1, POMP, UTP20, MT1E, SENP6, SNRPB, EIF2S2, MPHOSPH10, BCLAF1, PRPF6, FCF1, CCT5, RNGTT, UBB, BUB3, TIMELESS, ESS2,
RBMX2, ZW10, NUMA1, ALG11, WDR36, VHL, KRTAP5-6, RTF1, TRA2B, PCYT1A, ZNHIT6, SRRM1, INTS3, ATR, TARDBP, PRR13, COXFA4, INTS2, HSPA8, MTOR, WEE1, GTF2A2, SMARCE1, CHCHD4, MCM5,
EIF5A, HNRNPL, HAUS4, ARPC4, PARD3, ZCCHC9, GINS4, GTF2H1, RRP9, GOSR2, KRTAP5-10, UTP25, FSAF1, SUDS3, CDC26, UBE2D3, NDC1, MCM3, NELFE, CCT7, BAP1, PMPCB, INTS5, NUP153, BANP,
POP7, NDUFC2-KCTD14, TRMT112, PWP2, YAE1, POLR1A, RNPC3, RNASEK, PNO1, C19orf25, UTP11, ABT1, GOLT1B, EIF2B3, HSPE1, SGO1, HNRNPM, BET1, NAA25, RPAIN, NAA10, KPNB1, GTF2F2, EEF1B2, PSG2,
TINF2, KANSL1, WAPL, SRBD1, FERMT2, HMGB3, USP36, MAU2, SEC62, EIF5, ARHGEF7, DKC1, PPIL4, ORC1, DDX46, TAFAZZIN, RARS1, TUBA1B, EGR2, RBM42, CUL3, RTF2, ACO2, NFYA, TACC3,
RPP38, PIK3CA, WDR5, RPL37, CCAR1, ENY2, SNRNP27, EIF3M, SLBP, BCCIP, PCBP2, MIDEAS, INTS15, EXOSC7, CPSF2, POLR3E, HUWE1, GGTLC2, PRPF3, MED9, DYNLRB1, ISG20L2, ZNF207, RPS10, LSM6,
PRPF18, RSL24D1, ZRSR2, ZPR1, PIK3CB, CCDC174, RPL38, CFAP298, DDOST, ALG2, RIOK1, POP5, FARSB, COX19, CEP350, CHD8, ATP1A1, GTF2F1, ZNG1A, DONSON, H2AJ, ANAPC11, CDC37, TLK2, SPRTN,
UTP6, AUP1, SRP72, EIF3E, NCAPD2, LCE1F, NFYC, PARL, GMNN, RRP7A, BRD8, PMPCA, POLR1B, PPP2R2A, ZNF431, SPCS3, RPL36A, YBX1, ACTG1, USE1, ARPC2, MAEA, GINS2, RAB6A, HARS1,
LCE2C, NUDT4, ZC3H13, OSBP, MECOM, CDC6, CENPL, RBBP4, EPRS1, SETD5, CMC1, NOL7, RBM48, HSPA5, DDX23, NUFIP1, CLTC, MDM2, ZNF593, ETF1, ARPC3, KDM2A, TGS1, PEX5, RGPD2,
GYPE, COPS4, RMP24, KAT5, NCAPH, AURKA, IFITM3, UBE2C, MAD2L1BP, PEX6, LGALS9C, BRAP, THOC7, CNOT2, EIF3H, TBL3, RAE1, BOP1, CSTF2, NLE1, COX7B, CENATAC, EBNA1BP2, FUBP1, BTF3,
SLC39A10, SKAP2, PAPOLA, NOL10, RPAP3, ZBED11, PFDN2, AK6, USP10, CD86, ESF1, ILF3, XRCC5, RHOQ, TIMM44, SMARCB1, RACGAP1, DHFR2, NOP14, KRTAP5-11, TTF2, PISD, H3C13, WDR18, GOLGA6A,
DNM2, POTEM, NELFCD, MLST8, ACTR3, HAPSTR1, UBC, EWSR1, ZNG1C, RALBP1, PLA2G10, MAGED4, NDE1, DDX27, H2AC6, MYBBP1A, AP1S2, NCAPD3, PSMC4, MMGT1, STIL, POTEI, VPS35, PTP4A1, SREBF2,
HAUS5, CWF19L2, VCX2, GOLGA8R, ACTR8, NOL12, KRTAP4-7, DIMT1, EIF6, SPCS2, TIPIN, HMGA1, VPS13D, ATP5PD, H2BC13, SEC61B, HDAC3, ATXN7L3, INTS13, RPP30, CFDP1, NELFB, URB1, ERVW-1, SUPT4H1,
MIMS1, IPO13, DHX9, POP1, DCLRE1B, TMA16, BACC1, ZNF320, PNISR, SEC13, UBE2H, SF3B1, POLR1C, GNB1L, ZBTB17, VCY, ETFRF1, KRTAP9-2, URI1, SETD1A, FKBP1A, RPAP2, DDX59, SSB, SCYL1,
WASF2, RBM33, MIS12, SNRNP40, PAPPA, CENPI, GLE1, NIPBL, EIF2S3, ROMO1, TMEM258, DENR, INO80B, TAF4, PRPF39, DSCR4, WNK1, UQCR11, SCAF1, ELOF1, SRP9, CDCA5, RFC4, RPS25, SOX17,
ACTR6, ZNF492, UBAP2L, KIF18B, RABL2A, ANLN, ATRIP, H3C14, NOL6, SCARF1, PARD6B, SUCLA2, PI4KA, ATP5F1B, TOMM40, DNAJB11, DNAJA3, CNOT7, ELP4, COX20, CKS2, BRF1, SKA2, DDX3X, ACTR10,
MOB4, GPN1, BYSL, PIGK, ITPA, YWHAE, TUBGCP6, RNF20, H2AC17, H3-4, ZMAT5, NUP58, AK4, MED10, ITM2B, ATP5F1D, TMEM183A, KDM1A, POTEJ, PPP1R8, SLC9B1, PZP, RBM18, PAK2, MYRF,
IL6ST, CYP3A43, PABIR1, H2AC20, TM2D1, SLC25A5, ERCC3, SLK, KIFBP, SNAPIN, PPAT, DCTN2, H2BC8, UBE2M, CTNNBL1, CCDC12, KRTAP9-6, H3-3B, ANKRD65, ACSL4, NHP2, THAP5, BZW1, TM2D2, CHCHD3,
NME2, UVRAG, SRP14, PREB, PRPF40A, DRD5, IPPK, GTF3C1, ZFP36L1, RCC1, SNRNP25, ALG1, RPTOR, DDX6, NUP35, EXOSC4, RPP40, KRTAP21-1, RSPH9, ZNF574, ANKRD11, KRTAP12-4, IGLON5, PELP1, SURF6,
DNAJC8, CPSF1, BCAP29, NDUFB9, DPY19L1, HAUS8, POU2F1, TBCC, RTTN, CCNB1, ATP5F1A, PDAP1, HAUS2, TAF1A, ATP5PF, GOT2, THOC3, DEXI, SNAPC2, ERCC2, TOX4, UGCG, CRIPTO, URB2, XAGE3,
RPP14, MAP1LC3B, RDM1, SAE1, TMED10, PRDM10, LYRM4, PEX1, MRPS21, EIF1AY, CELSR2, EXOSC2, SMNDC1, PPAN-P2RY11, CDCA8, PTPN11, MARS1, METAP2, DUXA, NUBP1, ADRM1, LYRM2, CTU2, SRFBP1, ME1,
CENPF, SKA3, IMMT, RTEL1, CD3D, UBE2L3, MAGED4B, PTMA, HOXA6, DNAJB6, APH1A, AVPR1A, RBM10, EIF4H, CCNYL1, UBA6, ZNF212, LLPH, ZNF85, ATP5PO, POLR1E, KAT7, RGPD4, MBD3L3, LIMS4,
CTDNEP1, RAPGEF1, GAR1, DMRTC1, PRKRIP1, KRTAP4-11, REPS1, DNAJC9, MAX, MED12, FAM168A, SHC1, SLC39A7, MAP2K3, BRD7, MED29, NOL9, DDX49, PPWD1, FDFT1, IER3IP1, KRTAP5-1, TCEAL3, CYFIP1, SALL1,
ICE2, ADCK2, FOSL2, CTR9, LCE2D, H2AC12, NSFL1C, UBR5, EEF2KMT, SSX4, ZNF486, SKIC8, PPP1R35, SPIC, UQCRH, PPP2R1A, KRT31, NCKAP1, EMC4, BTBD6, SLC25A41, ZNF141, H2BC6, PGD, JAM2,
CDH1, NOC2L, GEMIN5, DROSHA, FAM91A1, DRC1, LSM11, CD9, ZMAT2, SPDYE1, ZNF705D, MTRF1L, RCOR1, CACNG2, POLR3K, IL6R, ATAD1, ELP1, SRSF11, UBE2Z, KCNJ12, SKP2, KCMF1, ZC3H18, TAF13,
TP73, ENAH, NUP107, EIF3J, PLA2G4B, CENPH, NOTCH2NLA, EXOSC5, SNRPC, EIF4B, POP4, EXTL3, ZNF569, BAZ2B, MIXL1, ABHD17A, RRP15, BDP1, LENG8, GINS3, LDHA, TAF3, AKIRIN1, PKMYT1, NOP10,
CETN3, IMP4, COX6A1, PPP2R3C, NGDN, RFC1, BRWD1, BORA, SMIM3, DDX24, MGAT1, MYG1, NAA20, PYROXD1, ZZZ3, MFN2, VPS53, EXOC3, CTU1, COG8, NCAPG2, NDUFB3, AFG2B, NPHP3, TSC22D2,
RNMT, MEAF6, LIN9, LIMS3, COPS3, LSM14A, SACK1D, PLG, BARD1, CROCC, CCT4, NOC3L, NUCKS1, HAPLN2, CUL1, BUB1, NUP43, DHX38, HEPN1, HOXD13, OTUD5, GABARAP, MTFMT, MATR3, OTOP1,
ADIPOR2, TCOF1, HIKESHI, OPA1, SCG5, KRT8, RILP, METTL15, FAAP20, SSX2, MT1B, NDUFAF4, RPL26L1, WDR46, P2RY10, CEP85, UFC1, PIGY, ZNF285, CERS2, CDC25B, PEAR1, CCDC9, NAA50, ABCA6,
KATNB1, NOM1, TBL1XR1, HNRNPA1L2, MRPL43, TRAPPC3, ISCA2, EMC7, H2AC7, ASAH1, FAF2, DCTN4, TTC19, YEATS2, H2BC11, POTEG, POLR3C, UTP14A, PREPL, ZNF501, RPE, IFNA21, HYLS1, PRDX2, SPMAP1,
IL18, EHMT2, CCDC59, HMGXB3, KLHL41, DEFB129, RHOG, PCMT1, PRRC2A
